Gene list: BRD-A31107743_89671_EFO27_6.0_h_0.09_um
Species: Homo sapiens
Database: Harmonizome dataset LINCS L1000 CMAP Signatures of Differentially Expressed Genes for Small Molecules
Set type: small molecule perturbation
Association: gene-small molecule associations by differential expression of gene following small molecule perturbation
Measurement: gene expression by L1000 assay

Increased expression (91):
1060P11.3, ACBD3, AGAP1, ALDH1A1, ARHGEF2, ASNS, ATP2A2, ATP6V0E1, C6orf62, CALU, CCL20, CCN2, CDC42, CEACAM5, CEACAM6, CKAP4, COL1A1, COL1A2, CREB3L2, CRLF1, CRYAB, CXCL2, CXCL8, DDIT3, DDIT4,
DLC1, DNAJB9, DSP, EIF2AK3, ENC1, EREG, F3, FKBP14, GARS1, GOLT1B, GSDME, GUSBP11, HERPUD1, HIPK1, IGHD, IGHM, IGKC, IGKV1-5, IGKV3-20, IGKV4-1, IGL, IGLJ3, IGLL1, IGLL3P, IGLV2-23,
JCHAIN, KDELR3, KRT4, LCN2, LIF, LTF, MAGED1, MAPKAPK5, MATN2, MB, MUC4, MUC5B, MYLK, NR1D2, PAPSS2, PCK2, PI3, PLEKHB2, PPL, PSPH, PTX3, RRBP1, S100A2, SEC31A, SERPINA1,
SFTPB, SHMT2, SLC2A10, SLC7A11, SNAPC1, SOX9, SPRR2B, SPRR3, TBL2, THBS2, TMED2, TNFAIP6, TUFT1, XBP1, XIST, ZIC1

Decreased expression (45):
- ABCA8 (ATP binding cassette subfamily A member 8)
- BAD (BCL2 associated agonist of cell death)
- BASP1 (brain abundant membrane attached signal protein 1)
- CAV1 (caveolin 1)
- CD1E (CD1e molecule)
- CD36 (CD36 molecule (CD36 blood group))
- CD8A (CD8 subunit alpha)
- CLIC4 (CLIC family member 4)
- CXCL12 (C-X-C motif chemokine ligand 12)
- DDX3Y (DEAD-box helicase 3 Y-linked)
- EFNB2 (ephrin B2)
- EID1 (EP300 interacting inhibitor of differentiation 1)
- ENDOD1 (endonuclease domain containing 1)
- ENPP2 (ectonucleotide pyrophosphatase/phosphodiesterase 2)
- EXOSC4 (exosome component 4)
- FABP5 (fatty acid binding protein 5)
- FBXO21 (F-box protein 21)
- FLNB (filamin B)
- FOS (Fos proto-oncogene, AP-1 transcription factor subunit)
- GSTA4 (glutathione S-transferase alpha 4)
- HLA-DPA1 (major histocompatibility complex, class II, DP alpha 1)
- HLA-DQA1 (major histocompatibility complex, class II, DQ alpha 1)
- ISOC1 (isochorismatase domain containing 1)
- ITPR1 (inositol 1,4,5-trisphosphate receptor type 1)
- KYAT3 (kynurenine aminotransferase 3)
- LDHB (lactate dehydrogenase B)
- LOC100505650
- MAOA (monoamine oxidase A)
- MAP3K5 (mitogen-activated protein kinase kinase kinase 5)
- MAP7 (microtubule associated protein 7)
- MRPS16 (mitochondrial ribosomal protein S16)
- NET1 (neuroepithelial cell transforming 1)
- NETO2 (neuropilin and tolloid like 2)
- NPTX2 (neuronal pentraxin 2)
- NPY1R (neuropeptide Y receptor Y1)
- PRKD3 (protein kinase D3)
- PTGER4 (prostaglandin E receptor 4)
- QPCT (glutaminyl-peptide cyclotransferase)
- RPS4Y1 (ribosomal protein S4 Y-linked 1)
- SGK1 (serum/glucocorticoid regulated kinase 1)
- SLC1A1 (solute carrier family 1 member 1)
- SLC3A1 (solute carrier family 3 member 1)
- SRSF7 (serine and arginine rich splicing factor 7)
- TFPI2 (tissue factor pathway inhibitor 2)
- TGFBI (transforming growth factor beta induced)
